# BF-18-MJ41_1uM

Organism: Homo sapiens
Source: Harmonizome dataset NIBR DRUG-seq U2OS MoA Box Gene Expression Profiles
Set type: drug perturbation
Association: gene-drug perturbation associations by differential expression of gene following drug perturbation
Measurement: gene expression by RNA-seq

Dose=1uM, 2-[(6-Methylpyridin-2-Yl)carbamoyl]-5-(Trifluoromethyl)benzoic Acid, sortilin inhibitor (SORT1) targeting SORT1 (Novartis, 72706115)

Increased expression (5):
MYL2, DHRS2, NLRP4, NDUFB7, RYR2

Decreased expression (2):
- INKA2 (inka box actin regulator 2)
- COQ6 (coenzyme Q6, monooxygenase)

Link: https://pubchem.ncbi.nlm.nih.gov/compound/72706115
